Gene list: Identified Premenopausal Protection Hypertension GSE158946 1
Species: Mus musculus
Database: Enrichr library RNAseq Automatic GEO Signatures Mouse
Study: GSE158946
Set type: genes differentially expressed between conditions of a GEO RNA-seq study

Up-regulated or higher (249):
E4f1, Exoc8, Vwce, Gm12895, Galnt2, Trim14, Rybp, Ncoa7, Crebrf, Fbxo32, Abhd15, Casd1, Zfp764, Tbxa2r, mt-Co2, Brd3, Mob3c, Zfp386, Zfp160, Zbtb5, Fbxo45, Rab6b, Sec22c, RP23-402O17.1, Cdc14b,
Ighv1-5, Pprc1, Zfp169, Rcbtb1, Fhl3, Calcrl, Zfp84, Il7r, Msantd2, S100pbp, Zfp644, Axin2, Evi2, Lsm11, Rnf6, Rbbp6, Mctp2, Itgb3, Acss1, Itpripl1, Zfp54, Tmem156, Rbm12b2, BC068281, Edrf1,
Xkrx, Tasor, Spaca6, Palm3, Zfp874a, Arhgef18, Ubp1, Zfp664, Ugcg, Sema4b, Rb1cc1, Rad9a, Mars2, Dvl3, Man1a, Narf, Ston1, Ighv9-3, Cep104, Daam1, Gm8055, Cert1, Fbxl18, Nufip2, Tmppe,
Vamp1, Ppp1r10, Dcp1a, Gigyf1, Shisa7, Cry2, Lpar5, Ppm1d, Resf1, Tapt1, Pan3, Amer1, Smad5, Slc12a6, Fhip2a, Dgkq, Pik3r1, Zfp120, Hycc1, Mrs2, Bcl2l11, Zfp1002, Ap5b1, Washc4, Mlec,
Dusp7, Midn, Gdpgp1, Clock, mt-Atp6, Card6, Klhl42, Pofut4, Syce1, Hapstr1, Aars2, Zbtb40, Ccnl2, Nuak2, Zfp958, Atf7ip, Zfp1001, Pink1, Ado, Zbtb33, Spns1, Nipal3, Gm14288, Rbm33, Pgm2l1,
Zfp1006, Atrn, Prdm10, Mlxip, Clec2i, Crebl2, Osbpl8, Runx1, Prkcz2, Zfp260, Ehhadh, Lbp, Zfp65, Zfp809, Zfp87, Kdsr, Klhl6, Rnf31, Arid3b, Sipa1l2, Cd40lg, Hs3st3b1, Tmem87b, Hspbap1, Exosc6, Paqr7,
Zfp445, Hid1, Ranbp6, Dclre1b, Igkv6-25, Fnip1, Dgke, Foxj2, B3galt4, Zfp932, Dot1l, Rgmb, Map3k13, Pptc7, Med1, Il17ra, Slc49a4, Fbxo11, Zfp708, Zfp597, Fbxl20, Pik3ip1, Gmeb2, Cry1, Syt13,
Snapc4, Klhl24, Cds2, Dnaja4, Numb, Csnk1g1, Gm4631, Ccdc93, Ggnbp1, Zfp418, Klf3, Hif1an, Nrde2, Gm14226, Zfp456, Csnk2a1-ps3, Slc25a51, Gpr65, Btbd1, Lman2l, Clic3, Btla, Ogt, Zfp715, Ttc17,
Khdc4, Zfp784, Tnfrsf26, Fyco1, Rufy2, Setd7, Synj1, Nbr1, Cep43, Cep170, Adnp, Filip1l, Spin1, Slc35c1, Padi2, Bbc3, Abhd13, Irgq, Acer2, Zfp280b, Ppm1k, Pmel, Ppp1r21, Gne, Efcab14,
Proser1, BC005561, Zscan22, Khnyn, Sc5d, Atg9a, Parp11, Clcf1, Mtmr9, Rdh16, P2ry10b, Rbm5, Ripor1, Fam8a1, Ints6l, Ddit4, Cep95, Tor4a, Trp53inp1, Btbd18, Npat, Gm12896, Tmem106b

Down-regulated or lower (250):
Abca1, Acaa1a, Apex1, Arpc3, Art2a, Atf3, Atp5f1e, Atp5mc3, Atp5me, Atp5mg, Atp5mj, Atp5mk, Atp5pd, Atp6v1f, Banf1, Bbln, Capg, Ccdc12, Ccr7, Cd52, Cd82, Cenpb, Ciart, Cirbp, Commd10,
Commd6, Cops6, Cops9, Copz1, Coq10b, Cox16, Cox20, Cox5b, Cox6b1, Cox7a2, Cox7b, Cox7c, Csrnp1, Cst7, Cxcl10, Dclk1, Ddit3, Ddt, Decr1, Dnajc15, Dph3, Dusp18, Dusp4, Dusp6, Eci1,
Eif1, Emc4, Emd, Ergic3, Esm1, Fau, Fbn2, Fosl2, Fscn2, Fundc2, Fus, Gadd45b, Rgs16, Gem, Gm10177, Gm11703, Gm15501, Gm28438, Gm8186, Gm8369, Gm8750, Gpm6b, Gprc5a, Grhpr, Gstm4,
Gzmk, H1f2, H1f4, H2ac18, H2ac20, H2bc18, H3c1, H3f3b, H4c4, Hacl2, Hint1, Hnrnpd, Hspa5, Ifi27, Ifi27l2a, Ifng, Ighg1, Ighv1-74, Ighv6-6, Igkv4-57-1, Igkv4-63, Igkv4-72, Igkv4-80, Igkv7-33, Igkv8-30,
Il10, Isoc2b, Klc3, Klc4, Klf4, Klf6, Lamtor4, Ldhb, Lipo3, Lsm3, Lsm4, Maff, Mafk, Magoh, Marcksl1, Mea1, Med16, Mettl1, Mettl26, Micos13, Mpdu1, Mrpl12, Mrpl17, Mrpl36, Mrpl52,
Mrpl54, Mrps14, Mrps16, Ndufa12, Ndufa13, Ndufa2, Ndufa7, Ndufaf3, Ndufb6, Ndufb9, Ndufs4, Ndufs5, Ndufs6, Ndufv1, Ndufv3, Nfil3, Nhp2, Npm3, Npr2, Nr4a1, Nrp1, Nt5m, Nufip1, Oas1a, Oaz1,
Oplah, Pafah1b3, Park7, Pdcd6, Pfdn1, Phf11a, Phyh, Pim1, Pim3, Plaat3, Plekhj1, Polr2e, Psma2, Psma3, Psma7, Psmb6, Psmb8, Psmb9, Psme1, Psme2, Pspc1, Ptp4a1, Ptpn18, Ptpn5, Pus1,
Pwwp4a, Qng1, Rbm3, Rhob, Rilpl2, Rnaseh2c, Ropn1l, Rpl22l1, Rpl36, Rpl37a, Rpl37rt, Rpl38, Rpl39, Rpl41, Rps12-ps3, Rrad, Rtl8b, Sack1d, Sap18b, Sdcbp2, Sdhc, Sec61b, Sec61g, Selenoh, Selenok,
Serpina9, Sf3b5, Siah2, Siglec1, Slc25a4, Smim7, Snrpb, Snrpc, Snrpe, Snrpg, Socs3, Spry1, Srp14, Srsf3, Ssr4, Stx6, Tbca, Tgif1, Timm17b, Tma7, Tmem147, Tmem208, Tmem258, Tmsb15b1, Tmsb4x,
Tnf, Tnfaip3, Tnfrsf18, Tnfrsf9, Tnfsf11, Tnip3, Tomm7, Tpi1, Trappc6a, Trib1, Trp53inp2, Tspo, Uba52, Uqcc2, Uqcr10, Uqcr11, Uqcrh, Uqcrq, Uros, Vamp8, Vps25, Wdfy3, Wdr83os, Yipf1, Zc3h12a
